Organism: Mus musculus
Source: Enrichr library SysMyo Muscle Gene Sets
Set type: genes differentially expressed in disease samples or models against controls
Resource: http://sys-myo.rhcloud.com/

Up-regulated or higher (211):
2310030G06Rik, 2410006H16Rik, 2610028H24Rik, Abcc4, Abcg2, Abhd4, Acer2, Adamtsl2, Adgrd1, Adgrf5, Adgrg1, Adh1, Agmo, Ahnak2, Ahsg, AI593442, AI607873, Alpk2, Aoc3, Aox1, Apod, Arrdc2, Arrdc3, Art4, Asb11,
Atg13, Atosa, Atp10d, Bdh1, Bmal1, Ca4, Carmil1, Cat, Cblb, Ccl6, Ccng2, Cd163, Cdkn1a, Cebpd, Cers6, Chil3, Clec4d, Clu, Cnksr1, Corin, Crbn, Crebrf, Csdc2, Ctnnal1, Ctsl,
Cxcl13, Cyp1b1, Dct, Ddit4, Depp1, Dnttip2, Ecm1, Lbp, Eif1a, Ell2, Enc1, Entpd1, Eps8, Errfi1, F13a1, Fam107a, Fam110d, Fam117b, Fas, Fbxo31, Fcgr3, Fetub, Fhl1, Fkbp5, Fmo1,
Fmo2, Gabarapl1, Galnt15, Gclm, Glul, Gm11827, Got1, Gpihbp1, Gpx3, H19, H1f2, Harbi1, Heca, Herpud1, Hexa, Hipk1, Hipk3, Ifrd1, Igf2bp2, Ints3, Irs1, Kank3, Kcnt2, Kdm3a, Klhl7,
Lcn2, Lgals3, Limd1, Lox, Lrch1, Lrg1, Lrp1, Lrrc52, Ly6a, Lypd8l, Lyve1, Maff, Man1a, Man2a1, Map10, Map3k6, Map3k8, Mbd1, Mcf2l, Mgp, Mmp3, Mrc1, Ms4a6b, Ms4a6d, Mt1,
Mt2, Mustn1, Mylip, Myot, Myrip, Nfil3, Nfkbia, Ninj1, Notch4, Nxt2, Osmr, P3h2, Pex12, Phka1, Picalm, Pim3, Pla2g7, Pld1, Plin3, Pnpla7, Popdc3, Ppil6, Ppip5k2, Ppm1e, Ppp1r15a,
Prg4, Prodh, Ptgds, Pth1r, Ranbp9, Rasd1, Rasgef1b, Rasl10a, Rassf4, Rnase4, RP24-470M22.10, S1pr1, Saa3, Scara5, Sema3g, Serinc3, Serpina3n, Sesn1, Setdb2, Sgcg, Sik3, Slc10a6, Slc43a3, Slco3a1, Sorbs3,
Xdh, Sox17, Spns2, Sqstm1, St8sia6, Stc1, Sult1a1, Tacc2, Tcf23, Tcn2, Tecrl, Tent5a, Tfdp2, Tgfbr2, Tgm2, Thbs2, Thsd7a, Timp1, Timp4, Tinagl1, Tlr4, Tmem140, Tmem144, Tmem164, Tmem38b,
Tmtc1, Trmt5, Trp53inp1, Tsc22d3, Tspyl4, Ttll7, Ubr2, Ucp2, Vwf, Ypel3, Zbtb16

Gene list: MGS947 Murine age8wk heart isoproterenol induced cardiomyopathy v control GSE18801
Study: GSE18801
